Set: LJP006 SKBR3 24H-mitoxantrone-0.04
Species: Homo sapiens
Database: Enrichr library LINCS L1000 Chem Pert
Set type: genes differentially expressed after treatment with a drug or compound
Resource: https://clue.io/

Up-regulated or higher (71):
- CENPU (centromere protein U)
- CCL20 (C-C motif chemokine ligand 20)
- LOXL1 (lysyl oxidase like 1)
- TXNIP (thioredoxin interacting protein)
- CD24 (CD24 molecule)
- KRT5 (keratin 5)
- MT1H (metallothionein 1H)
- IL6ST (interleukin 6 cytokine family signal transducer)
- DEPP1 (DEPP autophagy regulator 1)
- PLAU (plasminogen activator, urokinase)
- AMIGO2 (adhesion molecule with Ig like domain 2)
- CSRP1 (cysteine and glycine rich protein 1)
- CCL5 (C-C motif chemokine ligand 5)
- TNFAIP2 (TNF alpha induced protein 2)
- SHC1 (SHC adaptor protein 1)
- S100A7 (S100 calcium binding protein A7)
- GCH1 (GTP cyclohydrolase 1)
- NIBAN1 (niban apoptosis regulator 1)
- CBR3 (carbonyl reductase 3)
- PPP1R3C (protein phosphatase 1 regulatory subunit 3C)
- GADD45A (growth arrest and DNA damage inducible alpha)
- SDC4 (syndecan 4)
- JUNB (JunB proto-oncogene, AP-1 transcription factor subunit)
- SMAD3 (SMAD family member 3)
- DHRS2 (dehydrogenase/reductase 2)
- IRF1 (interferon regulatory factor 1)
- DTL (denticleless E3 ubiquitin protein ligase adapter)
- MT2A (metallothionein 2A)
- SLC2A6 (solute carrier family 2 member 6)
- FHL2 (four and a half LIM domains 2)
- TNFAIP3 (TNF alpha induced protein 3)
- ICAM1 (intercellular adhesion molecule 1)
- ADD3 (adducin 3)
- CCP110 (centriolar coiled-coil protein 110)
- RELB (RELB proto-oncogene, NF-kB subunit)
- COL5A2 (collagen type V alpha 2 chain)
- CAV1 (caveolin 1)
- TP63 (tumor protein p63)
- BIRC3 (baculoviral IAP repeat containing 3)
- CDKN1A (cyclin dependent kinase inhibitor 1A)
- HPGD (15-hydroxyprostaglandin dehydrogenase)
- OPTN (optineurin)
- CSRP2 (cysteine and glycine rich protein 2)
- ATF3 (activating transcription factor 3)
- RASGRP1 (RAS guanyl releasing protein 1)
- ADM (adrenomedullin)
- LRRN3 (leucine rich repeat neuronal 3)
- CCL2 (C-C motif chemokine ligand 2)
- NFKBIA (NFKB inhibitor alpha)
- SOD2 (superoxide dismutase 2)
- ATP1B1 (ATPase Na+/K+ transporting subunit beta 1)
- SLC39A8 (solute carrier family 39 member 8)
- HDAC9 (histone deacetylase 9)
- TNFRSF9 (TNF receptor superfamily member 9)
- MT1HL1 (metallothionein 1H like 1)
- CCNE2 (cyclin E2)
- MT1X (metallothionein 1X)
- VIM (vimentin)
- FBLN1 (fibulin 1)
- IKBKE (inhibitor of nuclear factor kappa B kinase subunit epsilon)
- CTSS (cathepsin S)
- ACAT2 (acetyl-CoA acetyltransferase 2)
- EDN1 (endothelin 1)
- NRIP1 (nuclear receptor interacting protein 1)
- RRM2 (ribonucleotide reductase regulatory subunit M2)
- CA1 (carbonic anhydrase 1)
- DUSP5 (dual specificity phosphatase 5)
- IL32 (interleukin 32)
- CD38 (CD38 molecule)
- PALLD (palladin, cytoskeletal associated protein)
- MT1G (metallothionein 1G)

Down-regulated or lower (58):
SPDEF, TCN1, CSF1R, AGR2, GRIA2, LPL, TYROBP, RPS4Y1, SATB1, DACH1, CXCL14, TFF3, PLK1, ASRGL1, GNAI1, SCAND1, CD36, CD200, TGFBI, LPXN, XBP1, RGCC, GMDS, TRPS1, VWF,
ENPP2, NEBL, REG3A, BAG3, CD14, TFF1, MSX1, FABP4, KCTD12, KIF20A, CTSC, TGFB3, RGS1, COL18A1, VSIG4, PTPRC, IFI27, DDX3Y, HSPA6, EPCAM, VCAN, C1QB, REG1A, BCL6, MAFB,
SPEN, CLEC11A, CD93, SELENOP, GRB14, PODXL, SERPING1, PLEKHB1
